# Apod OE mouse GSE28643 sample 516

Organism: Mus musculus
Source: Enrichr library Gene Perturbations from GEO
Set type: genes differentially expressed after knockdown, knockout, mutation or overexpression of the named gene
Resource: http://www.ncbi.nlm.nih.gov/geo/

Up-regulated or higher (262):
6430548M08Rik Abhd4 Aco1 Acot11 Actr1b Adamts4 Adar Adcyap1r1 Agap1 Agl Ak3 Akap1 Akt1 Akt3 Als2cl Ankrd40 Anxa6 Aplnr Aplp2 Apoc1 Appbp2 Asic2 Astn2 Atg2b Atp8b2
Atp9a Atrn B3galt5 Bace1 Bag3 Bean1 Bicd2 C1ql1 C3 C79242 Calr Carmil1 Cartpt Cd38 Chrnb2 Ckmt1 Cldn11 Clstn1 Cmtr1 Col11a2 Col4a1 Ctdp1 Ctr9 Cygb D2Ertd93e
D530037H12Rik Dcaf5 Def8 Dgcr8 Dgke Dhx8 Dlc1 Dlg5 Dnajc27 Dnajc5 Dnm1 Dusp8 Dync1li1 Dynlt1a Dysf Ehd3 Eif4g1 Elmo2 Eml6 Eno2 Epas1 Ets2 Extl3 Fam131b Fgfr1
Fgfr3 Flot2 Frat2 Frmd8 G6pd2 Galnt2 Galnt6 Gamt Gfap Gfra1 Gjb1 Gm3579 Gpat4 Gpld1 Gpr37l1 Grk2 Gsap Gsn H2-T24 Hacd1 Hcfc1 Hdlbp Hhip Hip1 Hmbox1
Hoxb5 Hoxb6 Hoxb8 Hoxc4 Hoxd4 Hspa1a Hspa1b Htr5b Icmt Iffo2 Igfbp3 Il6st Jph3 Kazn Kcna2 Kcna6 Kcnj11 Kctd20 Kdm5a Kdr Kif1a Klc2 Klf10 Klhl2 Klra18
Kpnb1 Kti12 Lmf1 Lratd1 Lrp4 Lrrc61 Ltbp1 Lypd1 Mal Mapk8ip3 Mapre3 Marchf9 Max Maz Mcam Mgat3 Mkrn1 Mmp17 Mmp24 Mog Mpv17 Mt2 Mt3 Mtmr3 Myadm
Mybpc3 Nacc2 Nat8f5 Ndc1 Ndrg1 Ndst3 Nid1 Nos1 Cnp Nptx1 Nsd1 Ogdh Paqr4 Paqr7 Parva Pcdh8 Peak1 Pecam1 Peli2 Penk Pglyrp1 Phxr4 Pisd Pisd-ps3 Pknox1
Plekhh1 Plod1 Polr3f Popdc3 Pkd1 Prmt2ip Prr5 Ptprf Ptprg Pxmp4 Pygm Rab11fip5 Rab31 Ramp3 Rasl12 Rere Ret Retreg3 Rin2 Rnf225 Rnu7 Rph3a Rusc2 Sall2 Sel1l
Sema6b Sema6d Sf3b3 Sfmbt2 Sgpl1 Sh3gl3 Sipa1l2 Sirpa Sirt2 Slc1a2 Slc8a3 Smad3 Smad5 Smad7 Smim12 Snca Sox10 Spsb4 Sqle Add1 Srebf2 Stat2 Supt6 Susd4 Sv2a
Svop Syn1 Syn2 Syp Syt1 Syt13 Syt3 Tac2 Tbc1d10b Tle4 Tmcc2 Tmcc3 Tmem151b Tmem181a Tmem229b Tmem234 Tmem267 Tnfrsf21 Tollip Tom1l2 Trim35 Trp53inp2 Tsnax Ttc7b Tubb4a
Ube2h Ubqln4 Ubr2 Ulk1 Upf1 Vat1 Vps37b Wfs1 Zbtb46 Zfp287 Zfp423 Zfp60

Down-regulated or lower (338):
Prg4, Smc2, Ms4a6b, Gm2710, Ifit3, Rif1, Eif2s1, Nop58, Hba-a2, Slf1, Nucleolin, Tra2b, Inmt, Lyz2, Pik3r1, Selenot, Pik3c2a, Bex1, Pcm1, BC002059, Nup43, Tceal3, Sacm1l, BC022960, Phldb2,
Eml5, Yme1l1, Bod1l, Slc38a1, Ca12, Maf, Mlh1, Ppil4, Tasor2, Slf2, Luc7l3, Tbce, Efemp1, Dld, Hnrnpa2b1, Hnrnph3, Hebp1, Rrm2b, F5, Ints6l, Ltc4s, Srsf6, Zfp280c, Enpp2, Meg3,
Mapk12, Hmgn5, Pdcd4, Gm6793, Rasa2, Gm2897, Shfl, Tfap2d, Hnrnpa1, Phkb, Zfp932, Glmn, Thoc2, Prmt1, Srek1, Tdp2, Gstm2, S100a9, Txlng, Rtn4, Fkbp7, Cdc50b, Krt18, Las1l, Serping1,
H2-Eb1, Lmbr1l, Isg20, Fam50a, Hnrnph2, Lbp, Calml4, Tmem121, Bmpr2, Col8a1, Nipbl, Trappc3, Mfap1a, Capza2, Anxa1, Cdh1, Ctss, Pcf11, Bex2, Tent2, Gm17066, Igfbp2, Fam81a, Mdfic, Prl,
Clk1, Rsbn1, Rlf, Clk4, Ift74, Wdr86, Ttr, Drc5, Gh, Aqp1, 2700079J08Rik, Kmt2c, Fam76b, Crabp2, Zfp329, Doc2a, Upf2, Ddx50, Srsf5, Ephx1, Zfp612, Hnrnpa3, LOC100048499, Thbd, BC065403,
Gas5, Ccn3, Sesn3, Dnajb4, Sltm, LOC100505087, Ogn, Set, Defb11, Foxc2, Itih5, Tceal9, Srp54a, Ddx3y, Stt3a, Ecrg4, Cnot2, Dennd10, Tgtp1, Esf1, Rpgr, Cntn6, Ing3, Syne1, Amy1,
Slc7a3, Bex4, Gas2, Cntln, Dhx9, Tmem184c, Ptprz1, Atr, Hnrnph1, Pcolce, Swsap1, Rsrc1, Ccnl1, Dynlt3, BC003331, Snhg1, Mbnl1, Otx2, Mpp7, Tpcn2, Fxr1, Rnf25, Gnl3, Xlr3b, Prkg1,
Thnsl2, Wdr87, Tes3-ps, Rbms1, Vps54, Ktn1, Lum, Kctd12, Pnn, Prpf4b, H2-Aa, Zfp65, Ggact, Naa15, Mbip, Sostdc1, Steap1, Golim4, Dnttip2, H2ac23, Ppbp, Igfbp6, AW112010, Cd74, Orc4,
Impact, Gatad2b, LOC100504128, Slc47a1, Chordc1, Lyz1, Upf3b, Cul4b, Tmem245, Zmym1, Slc6a20a, Il18bp, Zscan26, Spa17, Zeb2, Ccl21a, Mia, Abca8a, Plagl1, Arglu1, Coch, Tgfbi, Bicc1, Serpind1, Slc17a6,
Gm3373, Folr1, Cacng2, Neat1, Arl6ip5, Clvs1, Rbp1, Ube2v2, Wls, Islr, Hnrnpul2, Wac, LOC100504837, Agpat1, Colec12, Ctsc, Diaph2, Fkbp3, Zranb2, Mrps22, Kl, Kdm3a, Slc4a10, Ly6h, Tra2a,
Nnat, Bax, Tkt, Gm5643, R3hdm1, LOC100047957, Otub1, Prrc2a, Arpc3, Slc25a46, Ttc8, Cnot7, Luc7l2, Cap1, Srsf11, Tmx1, Kcne2, Mob1b, Fgf7, Moxd1, Slc4a5, Haus3, Dnajc7, Rraga, Vps4b,
Psip1, Cldn2, Gpx8, Mndal, Utp3, Hypk, Myef2, Ltbp2, Il33, Tle2, Zfp326, Zhx1, Laptm4a, Dpysl2, Ptpn22, Hbb-b1, Rbm3, Atf1, Gria3, Nup88, Srrm2, Gps2, Nap1l2, Hnrnpdl, Perp,
Dync1i2, Fxyd5, Zfyve16, Gm11847, Fus, C78339, Acadsb, Alas2, Itm2a, Snrnp70, Crim1, Dcn, Slc22a4, Zcchc9, Sppl2a, Erdr1x, Rsph1, Eif2s3y, Anxa3, Ddit4, Gnl2, Gsdme, Nupr1, Atp11b, Dek,
Cdkn1b, Abca4, Clic1, Plvap, B3galnt2, Rnf6, Prpf38b, Snrpd1, Nae1, Usp18, Il22, Ovgp1, Il34

Study: GSE28643
